Organism: Homo sapiens
Source: Harmonizome dataset Tahoe Therapeutics Tahoe 100M Perturbation Atlas
Set type: drug perturbation
Association: gene-drug perturbation associations by differential expression of gene following drug perturbation
Measurement: gene expression by RNA-seq

Increased expression (100):
- VEGFA (vascular endothelial growth factor A)
- SLC2A3 (solute carrier family 2 member 3)
- HSP90AB1 (heat shock protein 90 alpha family class B member 1)
- FAM13A (family with sequence similarity 13 member A)
- ARRDC3 (arrestin domain containing 3)
- NGLY1 (N-glycanase 1)
- DDIT4 (DNA damage inducible transcript 4)
- GBE1 (1,4-alpha-glucan branching enzyme 1)
- HSPA8 (heat shock protein family A (Hsp70) member 8)
- GOLGA4 (golgin A4)
- CD109 (CD109 molecule)
- EYA1 (EYA transcriptional coactivator and phosphatase 1)
- RNMT (RNA guanine-7 methyltransferase)
- TXNIP (thioredoxin interacting protein)
- FHIP1A (FHF complex subunit HOOK interacting protein 1A)
- IFIT2 (interferon induced protein with tetratricopeptide repeats 2)
- HSPD1 (heat shock protein family D (Hsp60) member 1)
- SOD2 (superoxide dismutase 2)
- GPRC5A (G protein-coupled receptor class C group 5 member A)
- SUPT5H (SPT5 homolog, DSIF elongation factor subunit)
- NFE2L1 (NFE2 like bZIP transcription factor 1)
- MXI1 (MAX interactor 1, dimerization protein)
- FOSL2 (FOS like 2, AP-1 transcription factor subunit)
- EZR (ezrin)
- UBR2 (ubiquitin protein ligase E3 component n-recognin 2)
- ZNF160 (zinc finger protein 160)
- CUL4B (cullin 4B)
- INSIG2 (insulin induced gene 2)
- BHLHE41 (basic helix-loop-helix family member e41)
- UBA6 (ubiquitin like modifier activating enzyme 6)
- ARFGEF3 (ARFGEF family member 3)
- BHLHE40 (basic helix-loop-helix family member e40)
- TMF1 (TATA element modulatory factor 1)
- AMN1 (antagonist of mitotic exit network 1 homolog)
- KYNU (kynureninase)
- MIMS1 (mitochondrial inner membrane structural 1)
- IRF2BP2 (interferon regulatory factor 2 binding protein 2)
- FOSL1 (FOS like 1, AP-1 transcription factor subunit)
- EGLN1 (egl-9 family hypoxia inducible factor 1)
- EEF2 (eukaryotic translation elongation factor 2)
- HOOK2 (hook microtubule tethering protein 2)
- APLP2 (amyloid beta precursor like protein 2)
- PPP1R15A (protein phosphatase 1 regulatory subunit 15A)
- FAM219A (family with sequence similarity 219 member A)
- ESYT2 (extended synaptotagmin 2)
- GNPDA1 (glucosamine-6-phosphate deaminase 1)
- PDK3 (pyruvate dehydrogenase kinase 3)
- NPM1 (nucleophosmin 1)
- TMED2 (transmembrane p24 trafficking protein 2)
- CCDC47 (coiled-coil domain containing 47)
- SERINC1 (serine incorporator 1)
- DEPP1 (DEPP autophagy regulator 1)
- NEK2 (NIMA related kinase 2)
- TXNRD1 (thioredoxin reductase 1)
- OGA (O-GlcNAcase)
- FTH1 (ferritin heavy chain 1)
- CNOT12 (CCR4-NOT transcription complex subunit 12)
- CLIP4 (CAP-Gly domain containing linker protein family member 4)
- CXCL3 (C-X-C motif chemokine ligand 3)
- HNRNPA1 (heterogeneous nuclear ribonucleoprotein A1)
- CEP70 (centrosomal protein 70)
- PFKFB3 (6-phosphofructo-2-kinase/fructose-2,6-biphosphatase 3)
- MDGA2 (MAM domain containing glycosylphosphatidylinositol anchor 2)
- PCLO (piccolo presynaptic cytomatrix protein)
- DLGAP5 (DLG associated protein 5)
- UGCG (UDP-glucose ceramide glucosyltransferase)
- SFXN1 (sideroflexin 1)
- YWHAG (tyrosine 3-monooxygenase/tryptophan 5-monooxygenase activation protein gamma)
- CCSER1 (coiled-coil serine rich protein 1)
- RNF220 (ring finger protein 220)
- MKRN1 (makorin ring finger protein 1)
- HILPDA (hypoxia inducible lipid droplet associated)
- NDUFV2 (NADH:ubiquinone oxidoreductase core subunit V2)
- MGAT5 (alpha-1,6-mannosylglycoprotein 6-beta-N-acetylglucosaminyltransferase)
- EIF4B (eukaryotic translation initiation factor 4B)
- KIAA1958 (KIAA1958)
- LNPEP (leucyl and cystinyl aminopeptidase)
- TIMP1 (TIMP metallopeptidase inhibitor 1)
- VCAM1 (vascular cell adhesion molecule 1)
- HERC3 (HECT and RLD domain containing E3 ubiquitin protein ligase 3)
- LMNB1 (lamin B1)
- ELP2 (elongator acetyltransferase complex subunit 2)
- SEC23B (SEC23 homolog B, COPII component)
- NKD1 (NKD inhibitor of Wnt signaling pathway 1)
- RPS18 (ribosomal protein S18)
- FBXL5 (F-box and leucine rich repeat protein 5)
- B2M (beta-2-microglobulin)
- CASC3 (CASC3 exon junction complex subunit)
- TCP1 (t-complex 1)
- TAF1D (TATA-box binding protein associated factor, RNA polymerase I subunit D)
- CCDC93 (CCC complex scaffolding subunit CCDC93)
- PJA2 (praja ring finger ubiquitin ligase 2)
- EIF3A (eukaryotic translation initiation factor 3 subunit A)
- GPCPD1 (glycerophosphocholine phosphodiesterase 1)
- ZC3HAV1 (zinc finger CCCH-type containing, antiviral 1)
- JMY (junction mediating and regulatory protein, p53 cofactor)
- IFIH1 (interferon induced with helicase C domain 1)
- SPAG5 (sperm associated antigen 5)
- RB1CC1 (RB1 inducible coiled-coil 1)
- CDON (cell adhesion associated, oncogene regulated)

Decreased expression (100):
- VIM (vimentin)
- FN1 (fibronectin 1)
- HMGA2 (high mobility group AT-hook 2)
- GAPDH (glyceraldehyde-3-phosphate dehydrogenase)
- EXT1 (exostosin glycosyltransferase 1)
- COL5A1 (collagen type V alpha 1 chain)
- CDH13 (cadherin 13)
- KCNMA1 (potassium calcium-activated channel subfamily M alpha 1)
- SERPINE1 (serpin family E member 1)
- TMSB10 (thymosin beta 10)
- MYO10 (myosin X)
- IGF2 (insulin like growth factor 2)
- TRIO (trio Rho guanine nucleotide exchange factor)
- CD44 (CD44 molecule (IN blood group))
- ASPH (aspartate beta-hydroxylase)
- ACTG1 (actin gamma 1)
- NAV1 (neuron navigator 1)
- RAI14 (retinoic acid induced 14)
- AHNAK (AHNAK nucleoprotein)
- COL6A3 (collagen type VI alpha 3 chain)
- SIPA1L3 (signal induced proliferation associated 1 like 3)
- COL6A1 (collagen type VI alpha 1 chain)
- COL6A2 (collagen type VI alpha 2 chain)
- CLMP (CXADR like cell adhesion molecule)
- DST (dystonin)
- GLIS3 (GLIS family zinc finger 3)
- DCBLD2 (discoidin, CUB and LCCL domain containing 2)
- NALF1 (NALCN channel auxiliary factor 1)
- VCL (vinculin)
- ANXA2 (annexin A2)
- AGAP1 (ArfGAP with GTPase domain, ankyrin repeat and PH domain 1)
- ANKRD12 (ankyrin repeat domain 12)
- RFX8 (regulatory factor X8)
- PGK1 (phosphoglycerate kinase 1)
- CALM1 (calmodulin 1)
- TANC2 (tetratricopeptide repeat, ankyrin repeat and coiled-coil containing 2)
- FNDC3B (fibronectin type III domain containing 3B)
- GNB1 (G protein subunit beta 1)
- PITPNC1 (phosphatidylinositol transfer protein cytoplasmic 1)
- CCND1 (cyclin D1)
- UBE2E2 (ubiquitin conjugating enzyme E2 E2)
- LPP (LIM domain containing preferred translocation partner in lipoma)
- ANKRD11 (ankyrin repeat domain 11)
- LAMB3 (laminin subunit beta 3)
- ZFAND3 (zinc finger AN1-type containing 3)
- PTK2 (protein tyrosine kinase 2)
- PTMA (prothymosin alpha)
- STC1 (stanniocalcin 1)
- TENM2 (teneurin transmembrane protein 2)
- RRBP1 (ribosome binding protein 1)
- RASSF8 (Ras association domain family member 8)
- ZBTB20 (zinc finger and BTB domain containing 20)
- APBB2 (amyloid beta precursor protein binding family B member 2)
- CAPN2 (calpain 2)
- SIPA1L1 (signal induced proliferation associated 1 like 1)
- DIAPH2 (diaphanous related formin 2)
- PPFIBP1 (PPFIB scaffold protein 1)
- TUBB6 (tubulin beta 6 class V)
- ENO1 (enolase 1)
- PRKCA (protein kinase C alpha)
- ITGA3 (integrin subunit alpha 3)
- COL1A1 (collagen type I alpha 1 chain)
- MAP1B (microtubule associated protein 1B)
- FRMD4A (FERM domain containing 4A)
- INHBA (inhibin subunit beta A)
- EGR1 (early growth response 1)
- BICD1 (BICD cargo adaptor 1)
- PRSS23 (serine protease 23)
- CUX1 (cut like homeobox 1)
- IL1RAPL1 (interleukin 1 receptor accessory protein like 1)
- EGFR (epidermal growth factor receptor)
- ARHGAP22 (Rho GTPase activating protein 22)
- FMN1 (formin 1)
- TPT1 (tumor protein, translationally-controlled 1)
- MAML3 (mastermind like transcriptional coactivator 3)
- TAS2R14 (taste 2 receptor member 14)
- SPOCK1 (SPARC (osteonectin), cwcv and kazal like domains proteoglycan 1)
- SMURF2 (SMAD specific E3 ubiquitin protein ligase 2)
- CLIC4 (CLIC family member 4)
- MAP4 (microtubule associated protein 4)
- MAP4K4 (mitogen-activated protein kinase kinase kinase kinase 4)
- TPM4 (tropomyosin 4)
- ERC1 (ELKS/RAB6-interacting/CAST family member 1)
- PALM2AKAP2 (PALM2 and AKAP2 fusion)
- JARID2 (jumonji and AT-rich interaction domain containing 2)
- BMPR2 (bone morphogenetic protein receptor type 2)
- CALU (calumenin)
- KIAA1549L (KIAA1549 like)
- ITGB1 (integrin subunit beta 1)
- PTPN12 (protein tyrosine phosphatase non-receptor type 12)
- S100A10 (S100 calcium binding protein A10)
- RAD51B (RAD51 paralog B)
- LAMC1 (laminin subunit gamma 1)
- IGF2BP2 (insulin like growth factor 2 mRNA binding protein 2)
- FBXO11 (F-box protein 11)
- CDCP1 (CUB domain containing protein 1)
- AKT3 (AKT serine/threonine kinase 3)
- BRIP1 (BRCA1 interacting DNA helicase 1)
- MPRIP (myosin phosphatase Rho interacting protein)
- NF1 (neurofibromin 1)

Gene list: Vitamin K4_HOP62
Vitamin K4 perturbation in HOP62 cell line (Tahoe Therapeutics)
